Organism: Rattus norvegicus
Source: Enrichr library DrugMatrix
Set type: genes differentially expressed in rat or human cells and tissues after a compound
Resource: https://ntp.niehs.nih.gov/drugmatrix/

Up-regulated or higher (349):
Sdhb, Txn1, Sub1, Hnrnpa1, Fbl, Pdia3, Als2cl, C1qc, Cops9, Cacybp, Mrto4, Taldo1, Rpl39, Acyp1, Rpl32, Eif2s1, Mrps5, Pck2, Cs, Ddx1, Blzf1, Eef1g, Lzts2, Ndufb10, Col10a1,
Asb8, Ola1, Atp5f1a, Slc40a1, Hmgb2, Hemgn, Tcp1, Ndufb5, Lypla2, Selenop, Nipsnap3a, Ipo7, Cmpk1, Pacc1, Ybx1, Larp4b, Eif2s2, Copa, Cbll1, Gemin6, Rpl10a, Fam76a, Psme3, Ncapd2, Sephs1,
Cavin2, Gadd45a, Nfe2l2, Ca2, Plcl2, Npm1, Sf3b3, Cd36, Rack1, Ppfibp1, Pycr2, Rfwd3, Chchd3, Trap1, Lyl1, Hdac1, Psmb7, Rpl6, C1qbp, Mcm5, Gar1, Rbis, Mrpl28, Hmgn1, Sparc,
LOC685548, Dars1, Tmpo, Eif4a1, Cse1l, Snrpel1, Adss2, Bzw1, Pdcd6ip, Lcp1, Vps29, Cops4, RGD1561181, Rheb, Col4a1, Snw1, Ccne1, Afg3l2, Hspa8, Rpl23, Fermt3, Tuba1b, Bex3, Cdc42, Mrps7,
Slc25a3, Hipk1, Rb1, Actl6a, Mrps30, Atp5mc3, Tbca, F5, Cycs, Fmc1, Tfrc, Rasa3, Polr2f, Msh2, Dnd1, Emb, Vwf, Tpm4, Spcs3, Rbm8a, Prps1, Esd, Snx5, Rps6, Ptcd3,
Gypc, Stmn1, Micos10, Hnrnpf, Tubb4b, Gars1, Alad, Ubr7, Nme1, Mrps12, Eapp, Bola1, Mrps25, Cdv3l1, Abcb10, Ankmy2, Etf1, Ppa1, RGD1563521, Ptpn11, Baz1b, H2az2, Shmt2, Ypel4, Eif5b-ps1,
Fhl1, G3bp2, Ppif, C2, Kifc1, Pggt1b, Xpo1, Nsun2, Dnaja2, Nop58, Lars1, Ssna1, Hikeshi, Cdca8, Picalm, Kel, Psma5, Echdc1, Oxa1l, Rexo2, Cd48, Lyar, Sdf4, Rpl29, Ccna2,
Lgals3bp, Atp5mc1, Degs1, Eif5, Sdcbp, Zfp36l2, Fgf9, Parp2, Sec22b, RBMXRT, Mrpl17, Nsa2, Atp1b3, Rad23b, Psma1, Iars1, Mki67, Chordc1, Fn3k, Nin, Atad2, Lig1, Mcm4, Net1, Cisd1,
Acsl3, Mthfd2, Prim1, Pias1, Sec11a, Pole4, Psma4, Prc1, Lamp1, Fbxo7, Atp5mf, Trip13, Rps19, Gspt1, Hspe1, Dek, Dusp2, Wscd1, Rraga, Uba2, Psma2, Samm50, Baz1a, Orc6, Anapc5,
Ccdc47, Plrg1, Rps20, Pcbp1, Pnp, Sod1, Ndufb8, Cdk1, Raly, Mdh2, Btf3, Nop53, Ttyh3, Stradb, Cenpt, Igfbp5, Atp5f1c, Tfdp1, C17h6orf62-ps1, Uqcrc2, Ndufa5, Ctbp1, Ubqln1, Eef1b2, Pnrc2,
Phb2, Psmg1, Tmed2, Mybl2, Mrpl21, Rpl10, LOC120102456, Hp1bp3, Cox7b, Nedd4, Psme1, Coq3, Zfyve21, P4hb, Srm, Kntc1, Wdr13, Cyb5a, Trim28, Ywhah, Acaa2, Mpc1, Aldh18a1, Hprt1, Fam98a,
Stip1, RT1-Da, Dusp11, Fgl2, Atp5po, RGD1565157, Mrfap1, C1h11orf58, Hadhb, LOC682398, Immt, Rrm1, Vim, Canx, Rpl21, Fam111a, Fbxw5, Srsf11, Rpl12, Rbpms2, Mrpl18, Steap3, Trak2, Cks2, Psma6,
Tarbp2, Tmem14c, Sod2, Dazap1, Minpp1, Perp, Fcf1, Bcas2, Npy, Snx3, Atg4b, Mier1, Tyms, Dnmt1, Cbln2, Ctla2a, Atp5pb, Psmc2, Exosc7, Mtch2, Hk1, Nxt1, Chtopl1, Cdkn3, Sumo3,
Bud23, Hnrnpm, Timm23, Alox15, Fads1, Tjp2, Cul3, Kgd4, Dnajc9, Pdlim1, Spc24, Nudt21, Eif4e2, Ccdc59, Tceal8, Tollip, Trir, Prkar2a, Atp5f1d, Pcna, Nme2, Psmd6, Bola3, Tsc22d1

Down-regulated or lower (251):
Ptpn18, Tmem50a, Erp29, Cstb, Gda, Cd74, Prg2, Ucp2, Unc93b1, Glcci1, Psmd13, Adora3, Zfp410, Arrb2, Ubl3, Mmp9, Churc1, Amfr, Serp1, Lamtor4, Gpsm3, Sert1, Ceacam1, Btg2, Nptxr,
Limd2, Rps8, Mpp1, Wipf1, Arf4, Alox5ap, Hopx, Pik3cd, Bst1, Ldha, Clta, Urod, Pgk1, Mmp14, Pabir1, Septin1, Fmnl3, Polr2g, Vdac2, Txnip, Hp, Khk, S100a9, Cnn2, Septin9,
Orm1, Tmcc2, Akap17a, Sptbn1, Plbd1, Prph, Cxxc5, Ppp1r18, Anxa1, Rcor1, Capg, Tmem43, Prr13, Cr1l, Msrb1, Atp6ap2, Hck, Gstp1, Jchain, Sike1, Chst12, Tprg1l, Cotl1, Son, Cpne3,
Cnot8, Laptm5, Slc30a9, Anpep, Cd37, Gabarap, Mpnd, Ip6k1, Ap1s2, Stk38, Bpgm, Grn, Fmnl1, Flna, Prdx2, Blk, Gmfg, Dennd5a, Hmbs, Hspa5, Banf1, Cdr2, Slpi, Furin, Popdc2,
Stk10, Arl6ip5, Bach1, LOC366772, Pip4k2a, Dpp4, RT1-DMb, Stt3b, Tor1aip1, Ptprj, Baat, Tubb5, Syvn1, Selenow, Mgst1, Bri3, Chd3, Pkib, Mgat3, Arhgap45, Calm2, Hip1r, Fbxo11, Atp2b1, Fcna,
Smim14, Fcmr, Cdc50a, Maf1, Ggh, Map4k2, Ube2b, Abtb1, Dhrs1, Tpcn1, Bloc1s2, B3GNT1, Myadm, Atp6v0b, Ybx3, Coxfa4l3, Rnf10, Rab24, Notch1, Ebf1, Resf1, Gpnmb, Rpp30, Hmga2, Arf5,
Cd53, Macroh2a1, RGD1564906, Arhgdib, Copz1, Vps51, Glod5, Ttn, Zfp36, Arhgef18, Stat3, Rnaset2, Ifngr1, Ndel1, Lyz2, Rsad2, Il16, Tsc22d4, Skap2, Nlgn2, Msl2, Acta2, Pth2r, Rassf5, Psmc1,
Syk, Cmtm7, Grk2, Ccni, Plac8, Lig4, Ostf1, Pglyrp1, Chst10, Lcn2, Alas2, Atosb, Lsp1, Myo9b, Git2, Rhog, S100a4, Rere, Ccl6, Ap2m1, Lrg1, Pgam1, Xpo7, Cxcl12, Vsir,
Tyrobp, Notch2, Mkrn1, Pitpnm1, Cfl1, Ptpn6, Hmgn3, Pkn1, Mrps16, Tacr1, Pan3, Smap2, Adgre5, Triobp, Fbxo9, Kcna2, Phf2, Tmem134, Ptp4a3, Tpt1, Gusb, Ppp3r1, Nup210, Psmd3, Papss1,
Arap1, Ints13, Cib1, Rps3a, Ibsp, Zfand6, Arl5c, Dennd4b, Gnb1, Ndufaf8, Cggbp1, Etnk1, Smad5, Rgs2, Srrm2, Chmp5, Fcnb, Serf2, Yju2b, Cnp, Cfap20, Tmem263, Bnip3l, Ypel3, Atp6v1a,
Mag

Set: Camptothecin-2.5 mg/kg in Saline-Rat-Bone marrow-3d
